Organism: Homo sapiens
Source: Harmonizome dataset DeepCoverMOA Drug Mechanisms of Action
Set type: drug perturbation
Association: gene-small molecule associations by differential expression of gene following small molecule perturbation
Measurement: protein expression by mass spectrometry

High expression (100):
APOB, PAH, HMGCR, HMGCS1, TMEM59, FDFT1, TSPAN3, PCSK9, SQLE, SCD, NDFIP1, PTPDC1, IDI1, NDFIP2, ALPK3, NCOA4, CYP51A1, NBR1, GJC1, MSMO1, LDLR, TAX1BP1, LAPTM4A, ABHD2, MVK,
CD63, GREB1, DUOX1, RNF130, RPL35, TNFRSF10D, MAP1LC3B2, PTTG1IP, RPL32, MT1X, RNF149, DHCR7, ITM2B, HSD17B7, DHCR24, SC5D, RPL27, RPL22L1, SCNN1A, GM2A, MPZL2, TTYH2, CLDN3, LSS, GINM1,
SAYSD1, PRELID1, ERG28, ITM2C, CALCOCO2, JAG1, IFITM3, POLR3K, RPS28, SREBF2, TEN1, RGN, CYB5B, ACSS2, RPL7, KCNN4, H1-2, FAU, TSPAN5, SLC39A3, FTH1, MPV17L2, FADS1, PLPP2, NMNAT3,
BMERB1, BLOC1S5, CCDC150, ACAT2, RPL3L, MMAB, APOE, TM7SF3, CCNE2, SLC71A2, KCNAB2, TIMM22, FKBP1A, PEX7, SLC49A4, RTN3, ACTN1, ZNF616, SDCBP, TUBB1, RPL3, HERPUD1, NEU1, BHLHE40, EEF1A1P5

Low expression (100):
- CYB561 (cytochrome b561)
- STX1A (syntaxin 1A)
- ZNF408 (zinc finger protein 408)
- ANKRD39 (ankyrin repeat domain 39)
- SLC37A1 (solute carrier family 37 member 1)
- NSUN5 (NOP2/Sun RNA methyltransferase 5)
- ZBTB49 (zinc finger and BTB domain containing 49)
- TAF4B (TATA-box binding protein associated factor 4b)
- GBA1 (glucosylceramidase beta 1)
- IGFBP6 (insulin like growth factor binding protein 6)
- GLT8D1 (glycosyltransferase 8 domain containing 1)
- KRT222 (keratin 222)
- CCNI (cyclin I)
- SULF2 (sulfatase 2)
- KIAA1191 (KIAA1191)
- RNASEH2C (ribonuclease H2 subunit C)
- C2orf42 (chromosome 2 open reading frame 42)
- CERS4 (ceramide synthase 4)
- CCN3 (cellular communication network factor 3)
- CES3 (carboxylesterase 3)
- ARHGEF40 (Rho guanine nucleotide exchange factor 40)
- ZDHHC8 (zDHHC palmitoyltransferase 8)
- SEMG2 (semenogelin 2)
- LGMN (legumain)
- PPTC7 (protein phosphatase targeting COQ7)
- NKX2-8 (NK2 homeobox 8)
- FZD2 (frizzled class receptor 2)
- B3GNT3 (UDP-GlcNAc:betaGal beta-1,3-N-acetylglucosaminyltransferase 3)
- ZNF28 (zinc finger protein 28)
- PROS1 (protein S)
- POLR1H (RNA polymerase I subunit H)
- GGACT (gamma-glutamylamine cyclotransferase)
- TRIM36 (tripartite motif containing 36)
- TPST2 (tyrosylprotein sulfotransferase 2)
- TOR1AIP2 (torsin 1A interacting protein 2)
- DYNC2LI1 (dynein cytoplasmic 2 light intermediate chain 1)
- HLA-F (major histocompatibility complex, class I, F)
- MRPL32 (mitochondrial ribosomal protein L32)
- MOCS2 (molybdenum cofactor synthesis 2)
- GRTP1 (growth hormone regulated TBC protein 1)
- PHLDA1 (pleckstrin homology like domain family A member 1)
- CPAP (centrosome assembly and centriole elongation protein)
- SIVA1 (SIVA1 apoptosis inducing factor)
- TRAIP (TRAF interacting protein)
- POLR2I (RNA polymerase II subunit I)
- GPRIN1 (G protein regulated inducer of neurite outgrowth 1)
- PRMT2IP (PRMT2 interacting protein)
- TOX2 (TOX high mobility group box family member 2)
- CDC37 (cell division cycle 37, HSP90 cochaperone)
- DOHH (deoxyhypusine hydroxylase)
- ANTKMT (adenine nucleotide translocase lysine methyltransferase)
- PRRX2 (paired related homeobox 2)
- CDCA7 (cell division cycle associated 7)
- SH3BP4 (SH3 domain binding protein 4)
- PEX19 (peroxisomal biogenesis factor 19)
- WSB2 (WD repeat and SOCS box containing 2)
- CYP1A1 (cytochrome P450 family 1 subfamily A member 1)
- ODC1 (ornithine decarboxylase 1)
- SYDE1 (synapse defective Rho GTPase activating protein 1)
- TMBIM6 (transmembrane BAX inhibitor motif containing 6)
- LIG1 (DNA ligase 1)
- USP30 (ubiquitin specific peptidase 30)
- TPM2 (tropomyosin 2)
- TCEA3 (transcription elongation factor A3)
- SLC4A11 (solute carrier family 4 member 11)
- NOP16 (NOP16 nucleolar protein)
- RILPL2 (Rab interacting lysosomal protein like 2)
- CDCA7L (cell division cycle associated 7 like)
- WDR54 (WD repeat domain 54)
- EMP3 (epithelial membrane protein 3 (MAM blood group))
- NUCB1 (nucleobindin 1)
- BCL2L12 (BCL2 like 12)
- ZNF121 (zinc finger protein 121)
- GGCX (gamma-glutamyl carboxylase)
- CPVL (carboxypeptidase vitellogenic like)
- SUPT4H1 (SPT4 homolog, DSIF elongation factor subunit)
- LMCD1 (LIM and cysteine rich domains 1)
- MCFD2 (multiple coagulation factor deficiency 2, ER cargo receptor complex subunit)
- ALDOA (aldolase, fructose-bisphosphate A)
- TRIM16 (tripartite motif containing 16)
- TMEM223 (transmembrane protein 223)
- COMMD5 (COMM domain containing 5)
- IFT70B (intraflagellar transport 70B)
- ZNF707 (zinc finger protein 707)
- CRYBG2 (crystallin beta-gamma domain containing 2)
- GMCL2 (germ cell-less 2, spermatogenesis associated)
- VAMP3 (vesicle associated membrane protein 3)
- ZNF205 (zinc finger protein 205)
- COA5 (cytochrome c oxidase assembly factor 5)
- SLC4A3 (solute carrier family 4 member 3)
- PTTG1 (PTTG1 regulator of sister chromatid separation, securin)
- PLEKHN1 (pleckstrin homology domain containing N1)
- OSGIN2 (oxidative stress induced growth inhibitor family member 2)
- CDK14 (cyclin dependent kinase 14)
- KIAA0513 (KIAA0513)
- MCM9 (minichromosome maintenance 9 homologous recombination repair factor)
- PARP8 (poly(ADP-ribose) polymerase family member 8)
- PPP1R2 (protein phosphatase 1 regulatory inhibitor subunit 2)
- RGL2 (ral guanine nucleotide dissociation stimulator like 2)
- TBC1D13 (TBC1 domain family member 13)

Set: Vilazodone
Link: https://pubchem.ncbi.nlm.nih.gov/compound/6918314
